Set: Acarbose-2000 mg/kg in Water-Rat-Kidney-1d
Species: Rattus norvegicus
Database: Enrichr library DrugMatrix
Set type: genes differentially expressed in rat or human cells and tissues after a compound
Resource: https://ntp.niehs.nih.gov/drugmatrix/

Up-regulated or higher (296):
Abcb10, Abcc4, Acaa1b, Acaa2, Acadm, Acly, Acox1, Actl6a, Adam15, Adipor2, Adtrp, Akr1b1, Akt1, Amhr2, Anapc2, Anxa1, Apoo, Arap1, Arhgap39, Arid2, Arl1, Arpin, Atp5pb, Atp5po, Atraid,
Babam2, Bcap31, Bckdhb, Bola1, Bud31, C13h1orf116, C18h18orf32, C1galt1c1, C1h11orf58, C1qa, C1qc, Cdhr5, Cela1, Cggbp1, Chchd4, Chrac1, Churc1, Clcnka, Clk4, Clybl, Cmbl, Cnih4, Col18a1, Col4a1, Col6a1,
Col6a3, Commd6, Comt, Coprs, Cops4, Copz1, Coq3, Cox7a2l, Cox7b, Cp, Cpt1b, Crem, Cryz, Csad, Csde1, Cstb, Ctss, Cx3cl1, Cyb561, Cyp2e1, Cyp7b1, Dcxr, Ddc, Depp1, Dgkg,
Dnajb9, Dnajc15, Dph3, Eci3, Eif2s1, Eif3h, Eif4a1, Eif4e, Eif5b-ps1, Emc10, Epcam, Ephx1, Ewsr1, Fahd2a, Fam111a, Fam76a, Farp2, Fat1, Fbln5, Fh, Fhl1, Flna, Fmc1, Fn3k, Fst,
Fxyd2, G6pc1, Galnt11, Gar1, Gda, Ggh, Gng13, Gpbp1, Gpx3, Grpel1, Gstt3, H1f0, Hdip1, Herpud1, Hexa, Hmgn1, Hmgn3, Hnrnpk, Hsbp1, Hspbap1, Hspe1, Id3, Igfbp3, Igfbp5, Il33,
Ipmk, Isyna1, Itm2c, Jagn1, Jtb, Kcna2, Klf9, Pnp, Krt7, Lamp1, Ldhb, Lgals3, Lmbrd1, LOC100125365, LOC103690178, LOC366772, Ltbp4, Lzts2, Med21, Mesd, Mgp, Micos10, Mrpl11, Mrpl15, Mrpl18,
Mrpl27, Mrpl28, Mrpl50, Mrpl52, Mrps35, Msl2, Mtarc2, Mxd4, Myh9, Nat8f3, Ndufa3, Ndufa5, Ndufb10, Ndufb5, Ndufb7, Nid2, Ninj1, Nit2, Nme3, Nsa2, Nsf, Nsmce2, Nudt7, Nupr1, Odc1,
Ostf1, P4ha2, Pah, Palm2akap2, Pam16, Park7, Pbld1, Pck1, Pcolce, Pdia5, Per1, Pfdn1, Pgk1, Phpt1, Pitpnb, Pla1a, Plac8, Plpbp, Plpp3, Plrg1, Pofut2, Ppp1cb, Prdx2, Prodh2, Psma2,
Psma5, Psma6, Psmb3, Ptcd3, Ptprj, Rab11a, Rab17, Rab4a, Rack1, Ran, Rapgef5, Rarres2, Rbm10, Rbms3, Rbp1, Rela, Resf1, RGD1561181, Rida, Rnaset2, Rnf7, Rpl10a, Rpl12, Rpl23, Rpl32,
Rpp14, Rps11, Rps15, Rps17, Rps19, Rps20, Rps6, RT1-Da, RT1-DMb, Rtcb, S100a13, S100a1, S100a4, Samm50, Sec11a, Selenow, Sephs2, Slc35e3, Slc38a2, Slc4a4, Slc7a7, Slc9a3, Smagp, Smim7, Snn, Snrnp27,
Snrpel1, Snx33, Sparc, Spcs3, Spon1, Spop, Spp1, Spp2, Sptbn1, St3gal5, St3gal6, Stmn1, Sult1c2a, Tbca, Tbce, Tfam, Tgoln2, Timcc, Timm10, Timm13, Timm17a, Tm9sf2, Tmed10, Tmem14c, Tmem252,
Tmem256, Tob2, Tram1, Trappc6a, Trpc4ap, Tsc22d3, Tsku, Tsn, Tst, Tyrobp, Unc93b1, Use1, Uso1, Usp2, Vdac2, Vdac3, Wdfy1, Yrdc, Zfand6, Zfp36l2

Down-regulated or lower (304):
Tpt1, Rab5if, Ldha, Folr1, Lypla2, Timm8a1, Pfdn5, Lamp2, Tsc22d1, Nit1, Anpep, Zfc3h1, Ndufb8, Higd2a, Gatm, Degs1, Sft2d1, Cltrn, Gstp1, Dusp7, Nme2, Acsl4, Grhpr, Pgcka1, Psmd6,
Dync1i2, Amacr, Stmp1, Pabir1, Sorbs1, Pecr, Rnf114, Lage3, Slc25a36, LOC100910973, Dpys, Laptm4b, Cpeb4, Uqcc2, Ap2m1, Rpl39, Ppp1r36, Ndufs7, Btf3, Pttg1ip, Coa5, Prph, Tsen34, C1qbp, Ppp1cc,
Nr2f6, Cdo1, Selenop, Tspan3, Lypla1, Yipf5, Vps51, Eif5, Smad5, Jpt2, Ube2b, Lhpp, Acsl3, Plod2, Thada, Popdc2, Mdh2, Ascc3, Slc22a18, Mrpl16, Mtmr2, Osgin1, Cln6, Ctsh, Atp5f1a,
Aldh6a1, Ppcs, Neu1, Arf4, Hdac6, Atp5mc1, Trappc5, Crym, Sert1, Papss1, Gss, Pklr, Rnf5, Iah1, Pnrc2, Dnajc8, Mrpl43, Taldo1, Atp1b1, Hadh, Ibsp, Sub1, Atp6v0e2, Cox5a, Enpep,
Tff3, Dapk1, Slc3a1, Umod, Rpl6, Ugdh, Mpc1, Glul, Dstn, Ywhah, Glyatl2, Fbxo9, Tacr1, Dram2, S100a16, Plekhb2, Fth1, Atp5mc2, Poll, Atp5f1d, Inmt, Cxxc5, Ppp1ca, Kifap3, Kank1,
Dlg1, Cfl1, Atp6v1f, Sirt5, Nlgn2, Tubb4b, Ankrd13c, Snw1, Arl6ip5, Marchf6, Sypl1, Pnrc1, C7h8orf82, Rab11b, Aadat, Calb1, Mpnd, Ypel3, Bkgd, Parp16, Mrps30, Ptpn23, Mif, Slc35b3, Mbd3,
LOC312678, Abhd14b, Fmo3, Dus1l, Gclc, Glod5, Atp6v1a, Suclg1, Dusp2, Scoc, Cox19, Lamtor2, Ndrg1, LOC120102456, Bckdk, Tmbim6, Hao2, Psmd4, Sec23b, Rbis, Bnip3l, Capn15, Dync1li2, Adora3, Hrg,
Acta2, Lrp2, Dohh, Ddx54, Fam91a1, Eef2, Rnf128, Tmem205, Cisd1, Cux1-ps1, Akr7a3, Clta, Cdipt, Atrnl1, C10h5orf15, Nudt16l1, Nudt4, Pyroxd2, Tcp1, Atp5f1c, Anapc5, Uqcrh, Hbs1l, Nap1l4, Slc29a3,
Acat1, Uqcrc2, Psph, Ndufs2, Nptxr, Mrps7, Dpp4, Stn1, Lyplal1, Slco1a1, Adss2, UGT1A6, Rnasek, Fuca1, Timm23, Mtmr11, Retsat, Ndufa10l1, Pts, Wbp2, Gpm6a, Canx, Acss2, Dmgdh, Mrps5,
Nipsnap1, Idh3g, Agtrap, LOC690109, Prdx1, Ubl3, Fmo1, Immt, Pdzk1ip1, Ppp2cb, Peds1, Gucy1b2, Lrpap1, Acd, Vegfa, Cth, Lamtor1, Mrps25, Rnf19a, Atp6v1c1, Plbd2, Pcbp1, Dnpep, Hsd11b2, Cnot2,
Sod1, Cdc50a, Necap1, Mat2b, Naxd, Psat1, Ndufs6, Nek7, Rad23b, Tuba1b, Ctsf, Bach1, Cd63, Atp5mc3, Ivd, Sar1b, Uba3, Glrx3, Kiaa1191, Inhbe, Proc, Oplah, Commd8, Bsg, Nlrp6,
Fbp1, Gc, Ermp1, Rras2, RGD1564906, Pgam1, Acsm2, Gsta2, Ethe1, Kat2b, Amfr, Serf2, Slc22a12, Dio1, Ltap1, Acy1, Arl2bp, Gclm, Rdh16, Cycs, Defb1, Uba2, Pacc1, Sostdc1, Scnm1,
Atp6v0b, Txn1, Cltc, Eif4g2
